Gene list: GSK1059615_LS 180
Species: Homo sapiens
Database: Harmonizome dataset Tahoe Therapeutics Tahoe 100M Perturbation Atlas
Description: GSK1059615 perturbation in LS 180 cell line (Tahoe Therapeutics)
Set type: drug perturbation
Association: gene-drug perturbation associations by differential expression of gene following drug perturbation
Measurement: gene expression by RNA-seq

Increased expression (100):
- SLC12A2 (solute carrier family 12 member 2)
- CEMIP (cell migration inducing hyaluronidase 1)
- NALF1 (NALCN channel auxiliary factor 1)
- FAT1 (FAT atypical cadherin 1)
- GMDS (GDP-mannose 4,6-dehydratase)
- EZR (ezrin)
- ALCAM (activated leukocyte cell adhesion molecule)
- PELI1 (pellino E3 ubiquitin protein ligase 1)
- GRIN2B (glutamate ionotropic receptor NMDA type subunit 2B)
- MED13 (mediator complex subunit 13)
- NFAT5 (nuclear factor of activated T cells 5)
- GPHN (gephyrin)
- AFF1 (ALF transcription elongation factor 1)
- USP6NL (USP6 N-terminal like)
- GREB1L (GREB1 like retinoic acid receptor coactivator)
- LMO7 (LIM domain 7)
- LGR4 (leucine rich repeat containing G protein-coupled receptor 4)
- PRSS3 (serine protease 3)
- MBNL1 (muscleblind like splicing regulator 1)
- UBE2H (ubiquitin conjugating enzyme E2 H)
- VMP1 (vacuole membrane protein 1)
- RHPN2 (rhophilin Rho GTPase binding protein 2)
- CADPS (calcium dependent secretion activator)
- PPP3CA (protein phosphatase 3 catalytic subunit alpha)
- EPHB2 (EPH receptor B2)
- ITGA6 (integrin subunit alpha 6)
- TXNIP (thioredoxin interacting protein)
- CDC42BPA (CDC42 binding protein kinase alpha)
- SIK3 (SIK family kinase 3)
- EHBP1 (EH domain binding protein 1)
- EIF4B (eukaryotic translation initiation factor 4B)
- PTBP3 (polypyrimidine tract binding protein 3)
- SMYD3 (SET and MYND domain containing 3)
- MYOF (myoferlin)
- SHROOM3 (shroom family member 3)
- PARD3B (par-3 family cell polarity regulator beta)
- MSI2 (musashi RNA binding protein 2)
- JMJD1C (jumonji domain containing 1C)
- PTK2 (protein tyrosine kinase 2)
- TBL1XR1 (TBL1X/Y related 1)
- FOXO1 (forkhead box O1)
- FTH1 (ferritin heavy chain 1)
- GAREM1 (GRB2 associated regulator of MAPK1 subtype 1)
- ANKRD28 (ankyrin repeat domain 28)
- TGFBR3 (transforming growth factor beta receptor 3)
- EEF1A1 (eukaryotic translation elongation factor 1 alpha 1)
- RNF43 (ring finger protein 43)
- EXT1 (exostosin glycosyltransferase 1)
- APP (amyloid beta precursor protein)
- KDM7A (lysine demethylase 7A)
- LRCH1 (leucine rich repeats and calponin homology domain containing 1)
- WNK1 (WNK lysine deficient protein kinase 1)
- ARHGAP12 (Rho GTPase activating protein 12)
- ARHGAP32 (Rho GTPase activating protein 32)
- PKP4 (plakophilin 4)
- TGFBR2 (transforming growth factor beta receptor 2)
- IMMP2L (inner mitochondrial membrane peptidase subunit 2)
- SPTBN1 (spectrin beta, non-erythrocytic 1)
- WWC1 (WW and C2 domain containing 1)
- MYCBP2 (MYC binding protein 2)
- ANK3 (ankyrin 3)
- LRBA (LPS responsive beige-like anchor protein)
- ABHD17C (abhydrolase domain containing 17C, depalmitoylase)
- ADGRA3 (adhesion G protein-coupled receptor A3)
- DIP2B (DIP2 acetate--CoA ligase B (putative))
- PPARG (peroxisome proliferator activated receptor gamma)
- TJP1 (tight junction protein 1)
- ARHGAP42 (Rho GTPase activating protein 42)
- ERBIN (erbb2 interacting protein)
- TMEM45B (transmembrane protein 45B)
- KCNK1 (potassium two pore domain channel subfamily K member 1)
- FHIP1A (FHF complex subunit HOOK interacting protein 1A)
- HSPA8 (heat shock protein family A (Hsp70) member 8)
- TBC1D5 (TBC1 domain family member 5)
- ZNRF3 (zinc and ring finger 3)
- TRIM2 (tripartite motif containing 2)
- CAMK2D (calcium/calmodulin dependent protein kinase II delta)
- PDZD8 (PDZ domain containing 8)
- TRAPPC9 (trafficking protein particle complex subunit 9)
- FOS (Fos proto-oncogene, AP-1 transcription factor subunit)
- AGAP1 (ArfGAP with GTPase domain, ankyrin repeat and PH domain 1)
- PTEN (phosphatase and tensin homolog)
- ARHGAP21 (Rho GTPase activating protein 21)
- ANXA11 (annexin A11)
- FRMD5 (FERM domain containing 5)
- SPRED2 (sprouty related EVH1 domain containing 2)
- SOX9 (SRY-box transcription factor 9)
- SLC7A11 (solute carrier family 7 member 11)
- SRPK2 (SRSF protein kinase 2)
- SIPA1L1 (signal induced proliferation associated 1 like 1)
- TPM3 (tropomyosin 3)
- RAD51B (RAD51 paralog B)
- COBL (cordon-bleu WH2 repeat protein)
- METTL15 (methyltransferase 15, mitochondrial 12S rRNA N4-cytidine)
- CDK6 (cyclin dependent kinase 6)
- UBAC2 (UBA domain containing 2)
- XPO1 (exportin 1)
- NHSL1 (NHS like 1)
- ZZZ3 (zinc finger ZZ-type containing 3)
- PARD3 (par-3 family cell polarity regulator)

Decreased expression (100):
- TPT1 (tumor protein, translationally-controlled 1)
- HSPA5 (heat shock protein family A (Hsp70) member 5)
- HSP90B1 (heat shock protein 90 beta family member 1)
- TMSB10 (thymosin beta 10)
- PTMA (prothymosin alpha)
- RPS6 (ribosomal protein S6)
- CD55 (CD55 molecule (Cromer blood group))
- RPS8 (ribosomal protein S8)
- GAPDH (glyceraldehyde-3-phosphate dehydrogenase)
- RPS19 (ribosomal protein S19)
- RPL35A (ribosomal protein L35a)
- HSP90AA1 (heat shock protein 90 alpha family class A member 1)
- ATP1B1 (ATPase Na+/K+ transporting subunit beta 1)
- RPL34 (ribosomal protein L34)
- RPL9 (ribosomal protein L9)
- RPL12 (ribosomal protein L12)
- RPLP2 (ribosomal protein lateral stalk subunit P2)
- RPS12 (ribosomal protein S12)
- NDRG1 (N-myc downstream regulated 1)
- AGR2 (anterior gradient 2, protein disulphide isomerase family member)
- FTL (ferritin light chain)
- RPL36 (ribosomal protein L36)
- RPL37A (ribosomal protein L37a)
- RPLP1 (ribosomal protein lateral stalk subunit P1)
- IER3 (immediate early response 3)
- S100P (S100 calcium binding protein P)
- KRT18 (keratin 18)
- RPL19 (ribosomal protein L19)
- RPS25 (ribosomal protein S25)
- RPL7A (ribosomal protein L7a)
- TFF1 (trefoil factor 1)
- RPS24 (ribosomal protein S24)
- RPS3 (ribosomal protein S3)
- KLF5 (KLF transcription factor 5)
- EIF1 (eukaryotic translation initiation factor 1)
- RPL26 (ribosomal protein L26)
- RPL31 (ribosomal protein L31)
- TPM4 (tropomyosin 4)
- RPL7 (ribosomal protein L7)
- RPLP0 (ribosomal protein lateral stalk subunit P0)
- RPL5 (ribosomal protein L5)
- RPS27A (ribosomal protein S27a)
- HMGA1 (high mobility group AT-hook 1)
- RPS14 (ribosomal protein S14)
- RPL23 (ribosomal protein L23)
- SOX4 (SRY-box transcription factor 4)
- S100A6 (S100 calcium binding protein A6)
- LOC102724023 (glutamine amidotransferase class 1 domain containing 3B)
- RPS16 (ribosomal protein S16)
- SLC38A2 (solute carrier family 38 member 2)
- NUPR1 (nuclear protein 1, transcriptional regulator)
- RPS27 (ribosomal protein S27)
- ITGA2 (integrin subunit alpha 2)
- CALR (calreticulin)
- RPS13 (ribosomal protein S13)
- RPL18 (ribosomal protein L18)
- ACTG1 (actin gamma 1)
- SERPINE2 (serpin family E member 2)
- VCL (vinculin)
- RACK1 (receptor for activated C kinase 1)
- RPS29 (ribosomal protein S29)
- NPSR1 (neuropeptide S receptor 1)
- RPL13A (ribosomal protein L13a)
- CALM1 (calmodulin 1)
- RPL8 (ribosomal protein L8)
- PGK1 (phosphoglycerate kinase 1)
- RPL38 (ribosomal protein L38)
- RPS17 (ribosomal protein S17)
- GFPT1 (glutamine--fructose-6-phosphate transaminase 1)
- CYP3A5 (cytochrome P450 family 3 subfamily A member 5)
- GCC2 (GRIP and coiled-coil domain containing 2)
- RPS5 (ribosomal protein S5)
- ATF4 (activating transcription factor 4)
- PTPRB (protein tyrosine phosphatase receptor type B)
- RPS11 (ribosomal protein S11)
- BTG1 (BTG anti-proliferation factor 1)
- RPS23 (ribosomal protein S23)
- RPL15 (ribosomal protein L15)
- RPL11 (ribosomal protein L11)
- LRRFIP1 (LRR binding FLII interacting protein 1)
- MT2A (metallothionein 2A)
- SRRM2 (serine/arginine repetitive matrix 2)
- RPL32 (ribosomal protein L32)
- S100A9 (S100 calcium binding protein A9)
- GOLGB1 (golgin B1)
- S100A10 (S100 calcium binding protein A10)
- HERPUD1 (homocysteine inducible ER protein with ubiquitin like domain 1)
- HNRNPH1 (heterogeneous nuclear ribonucleoprotein H1)
- RPL28 (ribosomal protein L28)
- RPS10 (ribosomal protein S10)
- WDR45B (WD repeat domain 45B)
- P4HB (prolyl 4-hydroxylase subunit beta)
- GDF15 (growth differentiation factor 15)
- POLR2A (RNA polymerase II subunit A)
- EEF2 (eukaryotic translation elongation factor 2)
- GNAS (GNAS complex locus)
- VDAC1 (voltage dependent anion channel 1)
- ANTXR2 (ANTXR cell adhesion molecule 2)
- PKM (pyruvate kinase M1/2)
- RPL10A (ribosomal protein L10a)
